# SLC6A3

Organism: Homo sapiens
Source: Harmonizome dataset LINCS L1000 CMAP CRISPR Knockout Consensus Signatures
Set type: gene perturbation
Association: gene-gene associations by differential expression of gene A following perturbation of gene B
Measurement: gene expression by L1000 assay

solute carrier family 6 (neurotransmitter transporter), member 3. This gene encodes a dopamine transporter which is a member of the sodium- and chloride-dependent neurotransmitter transporter family. The 3' UTR of this gene contains a 40 bp tandem repeat, referred to as a variable number tandem repeat or VNTR, which can be present in 3 to 11 copies. Variation in the number of repeats is associated with idiopathic epilepsy, attention-deficit hyperactivity disorder, dependence on alcohol and cocaine, susceptibility to Parkinson disease and protection against nicotine dependence.[provided by RefSeq, Nov 2009] (NCBI Entrez Gene Database, 6531)

Increased expression (250):
TSPAN8, IFI27, FXYD3, ADO, LUM, HSPA1A, TCTA, KRT18, SERPINA1, MSMB, AGR2, DNAJA3, MUC5B, KRT19, ARHGEF3, EGR2, ISG20, MYBPC1, RPS26, QPCT, RNF128, SPRED2, MT1F, TIMM17B, GPRC5A,
NPY1R, EIF2S3, DMAC2L, COG7, DNAJC12, SYT1, TSPAN13, H2BC12, COL11A1, CDKN1A, TM4SF1, S100A10, SPINK1, H2AC6, CXCL13, SLC30A1, PDGFC, EEF1A2, S100P, MT1X, LBH, FGF13, CEMIP, MT1G, RBM47,
NPIPB3, TFF1, BHLHE41, THBS2, AKAP12, CHIC2, ADIRF, GJA1, IRS2, TNS3, TXLNA, EPCAM, VSNL1, FABP7, UXT, RBKS, HSD17B2, DCN, ACTA2, EHD3, SPINT2, ARG2, BIK, EGFL6, FN1,
SPRR3, TPD52L1, EIF5, RBBP4, FKBP11, CTSE, COL5A2, ABHD4, NRN1, TRIB2, TNFSF10, TGM2, TACSTD2, EFNA1, VAMP8, ADGRG2, BEX1, CD55, FA2H, PSMA6, CST1, MTIF2, PARP12, FIS1, SHTN1,
MYO1D, PHLDA1, CLEC11A, REEP5, LEF1, HOPX, TIPARP, TMEM59, MT1E, A2M, DUSP5, OCRL, ENPP2, TMEM135, TXNL1, ALDH1A1, PIP4K2C, RGCC, SLC6A14, RALB, CADM1, MT1H, ELF1, STEAP1, STON1,
ETNK1, NID2, TP53I3, KRT13, ASNS, PRPS2, PPCS, MALL, EIF3I, HEPH, ANOS1, FGG, TCF4, ZNF430, WDR45, ZFP36L2, RAB29, SLC2A1, NUDT4, FUCA1, PIGP, COQ8A, LGALS3BP, BTG2, LDB2,
DLK1, MPHOSPH8, EPS8, AEBP1, SPR, PSMB8, INHBB, TNNC1, HK2, CCK, MYO1C, GCH1, SLC31A2, ASPN, PQBP1, STK39, CNOT4, GM2A, ALDH5A1, GTF2B, NCOA4, GSTP1, FHL2, KRT7, CAPN3,
NRBF2, MT2A, FOSL2, MRPL40, KRT17, SSR3, DRC9, IFIT3, GNAS, KCNJ16, CEACAM5, SP110, GPRC5B, ZBED2, CA2, NEFH, JPT1, LMO2, PEG3, XBP1, SERTAD2, H2BC5, NXT2, KLHL41, CAPNS1,
OPN3, MARCKSL1, LDB3, AKAP7, RSL1D1, LMCD1, GALNT14, COL14A1, SLC26A3, GPD1L, FAHD2A, SERPINB1, RTCA, EIF5A, SERINC5, SULT1C2, SLN, USP11, IRF1, ARNT2, CHMP4A, GEMIN6, ACP1, FABP5, UGP2,
COL10A1, CLDN7, DEPTOR, CPE, KRT14, GABARAPL1, PRKCH, TRMT2B, SMYD2, GULP1, KIAA0040, EAPP, DYRK4, MAFF, TTN, LZTFL1, FMOD, LAMC2, RXYLT1, COCH, QRSL1, POLDIP2, SH3GLB1, MARF1, WDR7

Decreased expression (250):
RPS4Y1 SSBP2 S100A9 SLC75A1 LCN2 S100A8 LCP1 DEGS1 TIMM22 NUDT9 SRGN ZNF318 VTCN1 CCND1 MGLL RAPSN IMPA2 HS2ST1 SLIT2 G0S2 PCK1 FOXF1 ZFP36L1 CA12 EFNB2
LAPTM4B SFRP1 FBN2 CSNK1E SPIN1 ERBB4 ACKR3 SLC2A4RG MFHAS1 WSB1 MEIS2 CLC PRG2 KCNJ15 CAMKK2 PLIN1 NSMF CCKBR TXNIP FCN1 EXPH5 FASN CUEDC1 COL4A5 NBPF10
NFATC3 CTSZ TNC HIP1 GUCY1B1 CKAP4 HLA-DQA1 IPO9 CLEC2B PRKAR2B ZNF423 NPR3 CXCL14 ZBTB38 EMP3 ABCC4 CTSG LTB GPR88 SDC2 C3AR1 ADAM9 TRPS1 SRC FERMT2
NFAT5 POGLUT2 BCHE PTP4A3 KRT1 ADGRA3 LTBP1 KLF13 COL1A2 ITGA2B PLAT NREP FLRT3 WLS EPHB2 CNPY3 EREG NCOA3 BCL2 PDPK1 PGGHG LORICRIN LRIG1 RAB14 SMTN
AGAP1 KIT DNMT3B MCTP1 FLNC RTN3 GPM6A CRISP3 IRX5 ASRGL1 CYP1B1 AUTS2 CHI3L1 KRT2 AKR1C2 RCBTB2 DLGAP4 SLC3A1 AKR1B1 ANPEP NETO2 NINL SLC43A3 HERPUD1 BBOX1
CYBB ALDH2 HNRNPA0 TAF15 NPM3 DNAJB14 WDFY3 MAP1B NFIC TNFRSF25 NNAT EMX2 NTS FUT1 GNG11 KCTD12 IDH2 KANK2 LGR4 CACNA2D2 TSPYL5 HDC RNASE1 FUS SIX3
SAMSN1 ZBTB18 HNRNPA3 CREB1 MBL2 PCGF2 CGA ANKRD11 B4GALT5 CLDN3 SLC4A2 SCGB1D2 CDHR1 APMAP TUBB4B DMXL2 TPBG TARDBP SYNM ZMIZ1 LGALS1 PBX3 PTGS1 CD300A AHCYL1
TSPAN12 GPSM2 GBA3 JUND GBE1 TTC38 SCD5 PCP4 PTPN11 GATM PRUNE2 TBL1X FHOD1 EPN2 HOXB5 HNRNPH3 PIK3R1 PAFAH1B1 C6 CRABP2 HELLS INPP5A DDX3Y KIF21B TUBB3
NVL PLCB3 CHD9 SLC39A6 CIT GSTA4 S100A12 TMEM14A NUCKS1 COLEC12 DYNC1LI2 LDOC1 NINJ2 ARG1 FPR3 MYO6 FRS2 CBS ADIPOQ RTL8C RDX RAD21 SKI APPBP2 SETD6
PPP1R1A PHF1 STUB1 CALM3 LMNB1 ATP2B4 MAP7 DDR2 ZC2HC1A TUSC3 OLFM4 RGS1 NUP160 CPM REC8 OPHN1 PGAM1 VNN1 NAV2 RRAGA DHX8 AMPD3 BMP2 ANKS1A BBX

Link: https://ncbi.nlm.nih.gov/gene/6531
